Organism: Homo sapiens
Source: Enrichr library Drug Perturbations from GEO 2014
Set type: genes differentially expressed after treatment with a drug or compound
Resource: http://www.ncbi.nlm.nih.gov/geo/

Up-regulated or higher (119):
1300015D01RIK, 2410187C16RIK, 4833408C14RIK, 5730457N03RIK, A2M, ACADSB, ACP1, ADH7, ADSS1, AFT2, AIMP1, ALDH16A1, ALK, AMMECR1, ARFGEF2, ARRDC1, B4GALNT2, BCHE, BCKDHA, BCL9L, BST1, C12orf57, C1QC, CAST, CCKAR,
CCT6B, CCZ1, CD69, CD93, CDK13, CDK3, CDK6, CG13841, CG3689, CG7379, CHMP6, COG1, COLGALT1, CSH2, D19ERTD737E, DCAF8, DDX3X, DIS3, DYNC1LI2, E2F1, E330034G19RIK, EEVGP2, EFHC1, EFR3, EIF2S2,
EPB41L1, F730031O20RIK, FCF1, GAPVD1, GGT7, GPATCH2, GPATCH4, GPX8, HSF2BP, HYAL3, IGF2BP1, KLF8, KLHL29, KMO, LALBA, LOC653635, LONP1, LPIN2, MED14, MSR1, NAP1L1, NOX4, NPY4R, OS01G0362100, OS02G0791400,
OS03G0410300, OS05G0112200, OS10G0578300, OS12G0550800, OS12G0631200, OS12G0638700, PCSK7, PITPNC1, PLPP2, PMPCA, PMS2P4, POMC, PPP4R2, PRKG1, PRPF4, PRRT2, PTPRG, RAB22A, RB1, RWDD2A, SCAF8, SCAI, SKAP2, SLC35D2, SMTN,
SNRPA1, SVIL, TAF6L, TCSTV3, TENM2, TMEM176A, TMPO, TNNT1, TOMM34, TRDMT1, TSHR, UFC1, WBP11, WDR36, WDR45B, WDR82, YIPF4, ZBTB16, ZNF618

Down-regulated or lower (73):
- BPIFB2 (BPI fold containing family B member 2)
- CAV2 (caveolin 2)
- CD2AP (CD2 associated protein)
- JAK2 (Janus kinase 2)
- LOC152719
- CG31246
- LMO7 (LIM domain 7)
- SET (SET nuclear proto-oncogene)
- PACSIN1 (protein kinase C and casein kinase substrate in neurons 1)
- VCPIP1 (valosin containing protein interacting protein 1)
- PTPRN2 (protein tyrosine phosphatase receptor type N2)
- MON1A (MON1 vesicular trafficking associated A)
- CG6138
- CD99L2 (CD99 molecule like 2)
- OR10C1 (olfactory receptor family 10 subfamily C member 1)
- NIPSNAP2 (nipsnap homolog 2)
- ZNRF2 (zinc and ring finger 2)
- RNF185 (ring finger protein 185)
- RPS7 (ribosomal protein S7)
- SRSF10 (serine and arginine rich splicing factor 10)
- ZFP85-RS1
- TSHZ2 (teashirt zinc finger homeobox 2)
- AGTR1 (angiotensin II receptor type 1)
- AGXT (alanine--glyoxylate aminotransferase)
- RCOR3 (REST corepressor 3)
- RANBP9 (RAN binding protein 9)
- FBXO32 (F-box protein 32)
- TAF9 (TATA-box binding protein associated factor 9)
- ITIH3 (inter-alpha-trypsin inhibitor heavy chain 3)
- 9430016H08RIK
- GFOD1 (Gfo/Idh/MocA-like oxidoreductase domain containing 1)
- OS09G0103200
- OS03G0851100
- BTG3 (BTG anti-proliferation factor 3)
- PPIP5K1 (diphosphoinositol pentakisphosphate kinase 1)
- SYNGR1 (synaptogyrin 1)
- PNMA6A (PNMA family member 6A)
- ASTE1 (asteroid structure-specific endonuclease 1)
- COX6A1 (cytochrome c oxidase subunit 6A1)
- BLMH (bleomycin hydrolase)
- SLC25A37 (solute carrier family 25 member 37)
- SDCCAG8 (SHH signaling and ciliogenesis regulator SDCCAG8)
- ATXN1 (ataxin 1)
- C130081A10RIK
- 1700067A10RIK
- ZC3HAV1 (zinc finger CCCH-type containing, antiviral 1)
- NELL2 (neural EGFL like 2)
- EEF1B2 (eukaryotic translation elongation factor 1 beta 2)
- ROPN1L (rhophilin associated tail protein 1 like)
- MEIS2 (Meis homeobox 2)
- USP27X (ubiquitin specific peptidase 27 X-linked)
- ATXN2 (ataxin 2)
- KIF23 (kinesin family member 23)
- GFRA3 (GDNF family receptor alpha 3)
- CG14253
- CMBL (carboxymethylenebutenolidase homolog)
- RPE (ribulose-5-phosphate-3-epimerase)
- SRSF7 (serine and arginine rich splicing factor 7)
- LDLR (low density lipoprotein receptor)
- RHPN1 (rhophilin Rho GTPase binding protein 1)
- MST1 (macrophage stimulating 1)
- LAPTM4A (lysosomal protein transmembrane 4 alpha)
- ART1 (ADP-ribosyltransferase 1)
- CALCRL (calcitonin receptor like receptor)
- LP_2680
- CHST11 (carbohydrate sulfotransferase 11)
- ANXA5 (annexin A5)
- HACD1 (3-hydroxyacyl-CoA dehydratase 1)
- CENPE (centromere protein E)
- ERLIN1 (ER lipid raft associated 1)
- ZFYVE26 (zinc finger FYVE-type containing 26)
- HMOX1 (heme oxygenase 1)
- S100A8 (S100 calcium binding protein A8)

Gene list: diclofenac oncorhynchus mykiss gpl10704 gse23053 chdir
Study: GSE23053
